CPC006 RMUGS 6H-chemistry 2804-10.0
Homo sapiens, Enrichr library LINCS L1000 Chem Pert

Set type: genes differentially expressed after treatment with a drug or compound
Resource: https://clue.io/

Up-regulated or higher (36):
- HOMER2 (homer scaffold protein 2)
- UBE3B (ubiquitin protein ligase E3B)
- FAM149B1 (family with sequence similarity 149 member B1)
- TCERG1 (transcription elongation regulator 1)
- ASRGL1 (asparaginase and isoaspartyl peptidase 1)
- EPOR (erythropoietin receptor)
- PTK2B (protein tyrosine kinase 2 beta)
- SLC27A3 (solute carrier family 27 member 3)
- HADHA (hydroxyacyl-CoA dehydrogenase trifunctional multienzyme complex subunit alpha)
- APEH (acylaminoacyl-peptide hydrolase)
- CAPZA2 (capping actin protein of muscle Z-line subunit alpha 2)
- FOXC2 (forkhead box C2)
- SH3BP5 (SH3 domain binding protein 5)
- AMT (aminomethyltransferase)
- ALDOB (aldolase, fructose-bisphosphate B)
- CCL19 (C-C motif chemokine ligand 19)
- CD84 (CD84 molecule)
- MEAK7 (MTOR associated protein MEAK7)
- UBQLN2 (ubiquilin 2)
- CDHR1 (cadherin related family member 1)
- JPT2 (Jupiter microtubule associated homolog 2)
- AMZ2 (archaelysin family metallopeptidase 2)
- SYNGR3 (synaptogyrin 3)
- CCL25 (C-C motif chemokine ligand 25)
- ADH5 (alcohol dehydrogenase 5 (class III), chi polypeptide)
- VIPAS39 (VPS33B interacting protein, apical-basolateral polarity regulator, spe-39 homolog)
- ALG12 (ALG12 alpha-1,6-mannosyltransferase)
- AP2S1 (adaptor related protein complex 2 subunit sigma 1)
- BAX (BCL2 associated X, apoptosis regulator)
- ARHGAP33 (Rho GTPase activating protein 33)
- ESR1 (estrogen receptor 1)
- HEMK1 (HemK methyltransferase 1, mitochondrial release factors N(5)-glutamine)
- UBE2C (ubiquitin conjugating enzyme E2 C)
- GYS1 (glycogen synthase 1)
- GYG2 (glycogenin 2)
- PHGDH (phosphoglycerate dehydrogenase)

Down-regulated or lower (33):
ACO2, ADK, AICDA, ANK1, ARID4B, ATXN2L, BECN1, CD63, CDC14A, CDC25B, CHIC2, CHRNA3, CLOCK, CMAS, CORO1A, COX7C, CPA2, CRK, CRYZ, CTTN, CYLD, DAXX, DOCK9, DPP3, ELK4,
ERBB2, HRH1, HS3ST1, HUS1, IGF1R, MLEC, PRPF4, ZNF232
